CPC013 A375 6H-hy-50940-10.0
Homo sapiens, Enrichr library LINCS L1000 Chem Pert

Set type: genes differentially expressed after treatment with a drug or compound
Resource: https://clue.io/

Up-regulated or higher (65):
ADAMTS7, AFF1, AKAP13, ALMS1, AP2B1, APOA1, ASCL1, ATXN2L, BMP3, CAT, CBLL1, CCL17, CCND2, CFAP68, CIB2, CNOT1, CNPPD1, COCH, CSNK1A1, CTSE, DOCK6, EID1, EPS8L2, H1-10, HAVCR1,
HBB, HSPG2, HUNK, HUS1, IGFALS, IL16, INF2, ING1, INHBE, ITGA2B, KCND3, KCNH4, KRT31, LOC100170939, METTL4, MRPL24, MSX1, MYLK, NEU2, NOP14-AS1, NOS2, NOTCH2, NOX1, NPAS1, NPHS2,
NR0B1, NR0B2, NRF1, PHC1, PMAIP1, PWP1, RADX, RPAP1, SYNRG, TBC1D1, TG, ULK2, UTP14A, WASHC3, WFDC8

Down-regulated or lower (88):
ABCF1, ADCY2, ADH5, AKT3, ALOX12, ALX3, AMACR, AP2S1, AP3S2, ARHGAP25, ARRB2, ASIC2, AUP1, AURKA, BHLHE40, BNIP3L, BSPRY, BTG3, CALM1, CASP3, CCHCR1, CCL5, CCN2, CCNL1, CD6,
CENPC, COL9A1, COL9A2, COPS7A, CPD, CRB1, CRYGC, CTF1, CTRL, CYP27B1, DEPDC5, DMAC2L, DNAJA3, DYRK1B, EDNRB, EED, EGFR, EHMT1, EIF4A1, ELAC1, EML3, FLOT1, GAPDH, GJB1, GNG11,
GYS1, HCG4, HDGFL3, HFE, HSD17B11, HTATSF1, IGFBP1, IGHM, IKBKE, INPP1, JMJD6, KHDC4, KLHL21, LPGAT1, MAP2K5, NNT, NOP16, NREP, PHGDH, PPAT, PPIL2, RAB11FIP2, RAB3GAP1, RAC2, RHOV,
SCP2, SFN, SGCB, SH3BP5, SLC52A1, STAT3, STAT5B, TASOR2, TMCO1, TP53BP1, USP1, WASHC5, ZNF586
